Gene set: Effects Pak4 Glioblastoma-Associated Endothelial GSE154133 1
Species: Homo sapiens
Database: Enrichr library RNAseq Automatic GEO Signatures Human
Study: GSE154133
Set type: genes differentially expressed between conditions of a GEO RNA-seq study

Up-regulated or higher (250):
RP11-430C7.2, MNAT1, PATJ, RNF223, DKK1, BTBD7, EGR3, AL513122.2, CCNG1, PRDX2, ATP1A2, CRELD2, PAK4, ARPC4, CDC42, VCF1, ADAMTSL1, CYTH3, LINC02898, CBX3P2, CDH7, CDK9, ITPRID2, MKRN2OS, COQ10A,
PTGES2, DIRAS2, SLC9A4, KLK7, RP11-690I21.1, AC096949.1, RP11-96O20.4, LLNLF-187D8.1, RP11-815J4.6, ANKRD20A17P, UBXN2A, ATOSB, SPCS3, PHB1P6, RWDD1, PPARGC1B, HSD17B7P2, RORC, CDK15, SOS2, TFAM, SPATA33, C1orf122, RPL6P27, TATDN1P1,
CRIM1, OR7E94P, PNPLA3, CDNF, PLXNA2, SLC22A16, C16orf95, GRIN3A, GRHPR, HRC, TERB2, RP11-420K10.1, TEX56P, FGD5, BLK, DOK1, CFAP184, NMT2, RBBP4, PFKFB2, SACK1E, TP53AIP1, PLXNA4, WASH4P, LRRC8D,
PCYT2, RHEBP2, TRIM17, HCFC2, WFDC12, STK24, GUSBP9, MCRIP2P1, RP11-529F4.1, RP11-691N7.6, CPSF2, AC092641.2, HSPE1P13, PRH1-PRR4, THAP11, ZRSR2P1, RPL12P11, FAM9C, NICOL1, DNAJC19P5, RP11-680G24.4, AC129778.2, EEF1B2P7, SCP2, TOMM40L,
TMEM119, PSMD10P2, BBS5, ARB2A, SMIM11B, GOLPH3L, ABC13-48559800H2.1, OR2A42, TMX2P1, BNIP3P28, RP11-445J14.1, HDDC3, SLC28A2, RP11-1021N1.1, BNIP3P25, RP11-110I1.5, HNRNPA1P15, RPS3A, CHMP2B, GPR151, RP11-678L1.1, NR2F6, NAP1L1, MPP4, IZUMO1,
MRS2, SVIP, ADAT2, RP11-474G23.1, TMEM117, ELOCP33, DYRK4, METTL9, RP11-435I10.4, IFTAP, NSMF, EIF2D, ITGA4, RTL8B, CHGB, NR5A2, PLEKHA3, OFD1P17, RP11-430L17.1, MIER1, RPS12P5, PEX39, SLC39A10, ELOCP19, AP000580.1,
BMS1P16, CMTM6, ABCG5, FAP, FAM153CP, POMK, TMCO1, CDO1, URM1, TRIM71, LRRN2, IMPA1, DAZAP2, SF3A3P1, TXNDC11, APPL2, EIF3CL, CTD-3088G3.8, CCDC28A-AS1, AL034550.1, MCM9, BAAT, ASPN, KCNH1, ZNF205,
MTCO1P15, FUT3, AC083899.3, PLEKHM3, DHCR24, AF111168.1, ATP1B2, ASB9, AL513412.1, BCL2L15, SLC8A3, FAM217B, SLC49A4, RPS18P9, BNIP3P40, ATP5MG, RNF39, NRG4, RP11-330C7.3, ATP1B1, RP11-617J18.1, ST20-MTHFS, NACC2, FDX1, ZNF784,
ABCD2, PPP3R1, PEX3, CYP4A22, RNF115, C4orf17, GP1BB, RP11-956A19.1, FKBP2, MTFMT, DUSP8P5, ALG5, B3GLCT, SMARCD3, HNRNPA1L2, CERKL, HDAC1P1, RP5-1028K7.3, PGD, LAMB4, TFDP2, HMGB3P14, MTFR1, AMIGO3, RP11-616K22.1,
LMLN, RP4-539M6.19, TRIM46, SOX4, GOLPH3, CTAGE7P, KCTD10, RP11-598P20.3, PJVK, PPIHP1, TWF1, FURIN, HES2, RTF1, CD160, GALNT10, CFAP298, AC083875.2, RGCC, NOTO, RP11-160A9.3, SORT1, COQ10B, NLRP2, MAGEB10

Down-regulated or lower (250):
ABCC2 ABHD14A-ACY1 AC007318.5 AC009120.3 AC009133.23 AC141586.5 AC241377.1 ADAMTS13 ADAMTSL5 ADAR ADORA2A AFAP1 AGO2 AGRN AKAP3 AMPD3 ANKRD18A ANKRD46 ANKRD52 APOL1 ARL2-SNX15 ATP1A3 BCAS4 BGLAP BHLHA15
BMP1 BTN3A1 C11orf16 C16orf46 C19orf44 C2orf42 C6orf58 CAPN8 CCL2 CCL20 CCNJL CD5 CEACAM22P CEBPA CEP97 CFAP43 CFB CH17-264B6.4 CH17-478G19.2 CH17-5A7.1 CH507-9B2.1 CICP16 CIMAP1B CKLF-CMTM1 CMPK2
CNNM3 COXFA4L3 CSF3 CTC-487M23.8 CTD-2021K4.1 CTD-2319I12.10 CXCL1 CXCL2 CXCL3 CXCL8 CYP21A2 DCBLD1 DDX60 DDX60L DENND5A DERL3 DICER1 DNAJC27 DPY30 DRAM1 DRD4 DTX3L EBI3 ENO1P4 ETV7
FAM124B FCGR1A FEM1C FGG FIBIN FTH1P24 GBP1 GCH1 GGT8P GOLGA6L10 GP6 GPR180 GPRC5C GS1-124K5.10 GSAP GTF2IRD1P1 GTPBP2 H1-1 HAS3 HELZ2 HERC5 HERC6 HID1 HLA-C HLA-F
HLA-J HS6ST2 HSD17B1P1 ICAM5 ICOSLG IFI35 IFIH1 IL11 IL12B IL1B IL6 IRAG2 ISCA1P1 ISG20 ITGA9 KCNIP2 KLF2 KMT2A KRCC1 LAMP3 LAP3 LCOR LRMDA LSMEM2 MATK
MELTF METRNL MSANTD3-TMEFF1 MTCL3 MTF1 MTUS2 NAMPT NDUFB4P1 NFIL3 NFKB2 NFKBIA NFKBIZ NINJ1 NMI NSUN7 OAS3 P4HA2 PARP10 PARP12 PARP14 PARP8 PATL2 PDPN PIGV PIH1D2
PILRA PIM2 PLA2G4F POU2F2 PRDX3P4 PRICKLE2 PRRC2B PTBP3 PTX3 REEP1 RERG RGPD2 RHEBL1 RND1 RP11-114F3.5 RP11-12A20.6 RP11-12J10.3 RP11-163O19.8 RP11-349G13.1 RP11-353N4.5 RP11-403I13.10 RP11-406H23.5 RP11-438J1.1 RP11-578O24.2 RP11-75L1.2
RP11-763B22.3 RP11-903H12.5 RP4-569D19.5 RPL17-C18orf32 RPL36AP15 RPS4XP16 RSAD2 RTEL1P1 SALL3 SAMD9L SBNO2 SEC24A SERPINA1 SERPINE2 SETP6 SHISA5 SIPA1L2 SIRT4 SLC11A2 SLC15A3 SLC25A37 SLC2A6 SLC39A14 SLC41A2 SMTNL1
SNX18P25 SOCS1 SP110 SPATA31F1 SPECC1L-ADORA2A STAT1 SV2B TAP1 TAP2 TAS1R3 TDRD7 TFAP2E THAP2 THAP6 THEMIS2 TIMM17B TM4SF19-DYNLT2B TMEM132A TMEM132B TMEM140 TMEM240 TMEM265 TMEM35B TNFAIP3 TNFAIP8
TNIP1 TOB2P1 TREM1 TRIM8 TRIML2 TRPV1 TSPAN18 TTC41P TXLNB TYMP TYRP1 UGCG WBP1LP2 XXBAC-BPG246D15.9 ZBED4 ZBTB21 ZC3H12A ZCCHC3 ZFP91-CNTF ZFR ZNF177 ZNF214 ZNF704 ZNF862 ZSWIM4
